Gene set: MNDA
Species: Homo sapiens
Database: Harmonizome dataset CM4AI KOLF21J CRISPRi Gene Perturbation Atlas
Description: myeloid cell nuclear differentiation antigen. The myeloid cell nuclear differentiation antigen (MNDA) is detected only in nuclei of cells of the granulocyte-monocyte lineage. A 200-amino acid region of human MNDA is strikingly similar to a region in the proteins encoded by a family of interferon-inducible mouse genes, designated Ifi-201, Ifi-202, and Ifi-203, that are not regulated in a cell- or tissue-specific fashion. The 1.8-kb MNDA mRNA, which contains an interferon-stimulated response element in the 5-prime untranslated region, was significantly upregulated in human monocytes exposed to interferon alpha. MNDA is located within 2,200 kb of FCER1A, APCS, CRP, and SPTA1. In its pattern of expression and/or regulation, MNDA resembles IFI16, suggesting that these genes participate in blood cell-specific responses to interferons. [provided by RefSeq, Jul 2008] (NCBI Entrez Gene Database, 4332)
Set type: gene perturbation
Association: gene-gene perturbation associations by differential expression of gene A following perturbation of gene B
Measurement: gene expression by RNA-seq

Increased expression (218):
TSSK4 TMEM151A HES3 OR2B6 SH2D6 OR2J3 KCNJ8 ARHGAP30 SULT1A4 GABRA1 RSPH6A GNLY OR5P2 HLF ZACN TNFRSF13B ASB15 SLC6A2 FAM167B SCG2 RXFP1 GABRA6 KCNE4 SOST RBP4
CD226 SPINT4 GPD1 ASCL1 AOC1 RAB7B IFITM10 PCDHGA11 GAD1 TTLL9 CX3CR1 NPIPA3 CRYGA PTK6 CPLX3 MYL5 ASB5 HES2 POU5F2 LOC128125816 FKBP6 VN1R2 SIM1 RHCG DUSP8
SPRR2A LPIN3 ABCC11 OR7D2 TYROBP GPX6 LRTM3 SMIM35 CPHXL MPIG6B TAFA3 TMEM275 H3-5 GET3 GBP3 KL SLC22A8 PTP4A1 SLC22A25 GOLGA6L4 ESM1 FAM43B C1orf87 PCDHB14 PCDHA7
CD300E TMEM236 NPIPB9 CCDC42 GDF9 BLNK GTSF1 CDKN2A MYOC ZAN GZMM S1PR1 FAM153A GRK1 PRM1 UGT2B17 CLEC4C GABRR2 EMP1 ENTPD8 ENTPD3 C2CD4D BAHCC1 EVPLL JSRP1
IL21R CLRN1 S100Z KRT222 GCOM1 CYSLTR1 NANOGNB NOX1 ZNF784 TIGD3 KLHL41 LMOD2 OR52K1 MUC16 RIBC1 ORM2 RBBP8NL C11orf42 PLA2G2A KCNA2 EVI2A VMO1 GOLGA8O LRRC24 MYH7B
MOS HOPX P2RX6 P2RX3 ZFP92 CFAP47 CRYBA1 SLC17A8 AMH MORN5 VAV1 NLRP14 GPR12 CT55 PPEF2 SPTBN5 ECE2 CMPK2 SP100 NUTM2F AZIN2 ECM1 KCNC2 ACSM5 CMTM2
ZMYND15 MMP3 KRTAP5-11 POF1B CERKL TTC36 NXNL1 TMPRSS12 GPR50 MAGEA12 LRRC31 PRSS55 AZGP1 PLSCR2 LZTS1 CRIP2 ZNF324B RAMACL RAPSN ZNF236 MSH6 MERTK GEMIN8 NTAQ1 NAA40
MYOCD LMCD1 ZHX2 ACSL3 TMC8 MEF2A MEIOB MTMR8 GLTP XPO4 KANSL2 OSTF1 ZSWIM1 KRI1 HMCN2 LEFTY1 THY1 USP15 SEC13 NUDT7 CWC27 SUOX MDC1 H6PD SLC43A2
PGM5 FBXO15 SAXO4 HBQ1 CYP2J2 ADAMTS9 ACMSD FMNL3 DYNLT3 AP5M1 SNX30 MAPK8 RAB31 STK38L RPS19 RGS10 PEX26 ABCA1

Decreased expression (95):
RHPN1, CREBRF, DTX3L, TPK1, NACA2, SEMG1, POSTN, CLC, APLNR, DRP2, ADH6, PRSS53, PRAM1, RHOJ, ZC2HC1B, LOXL4, FLNC, ADAM21, C11orf86, ADAM20, CFAP52, NPIPB7, MOG, MEIOSIN, GLIPR1L2,
LRRC26, AMBP, IQCN, RASL11A, CRYBA4, SOX21, GJA9, ZFP57, ADTRP, F2RL2, CCDC163, ANKRD13C, WASF1, SLX4, CPEB1, B4GALNT4, SLC2A4, GALNT4, SEC24C, TEF, FAM117A, PLPP3, C3, MAP10, WDR5B,
PEX16, CRYL1, ACBD7, RELCH, SNX25, GRIN2B, SMCR8, CUZD1, ALDH1B1, GRAMD2B, ZDHHC8, USP1, HSD17B11, PAH, DYNC1LI1, SPDYE10, BORCS6, CYTIP, OTX1, ABRAXAS2, GSTO2, PFN2, CEP295, IFRD1, YBX1,
MPZ, FBXO43, DOCK9, MARK2, CAND2, COL5A1, P2RX5, ZNF407, AMOTL1, DIS3L2, ARMH4, GNG2, SUMO2, EIF2AK1, HLA-DMA, RGS7BP, ISCA1, SIL1, FBXL17, TAF1C
